LJP005 MDAMB231 24H-nilotinib-10
Homo sapiens, Enrichr library LINCS L1000 Chem Pert

Set type: genes differentially expressed after treatment with a drug or compound
Resource: https://clue.io/

Up-regulated or higher (34):
IGFBP2 UPK1B TMT1A OSBPL9 ITM2C SOX17 SPOCK2 ESR1 TPM2 RASSF2 EEF1A2 PRAME MYL9 TNNT1 PIR FILIP1L MATN2 EPHX1 CPT1A SCNN1A CPS1 LITAF KDELR3 TNNC1 PIK3C2B
HSPB8 FZD7 S100A11 HMG20B PLLP CALR CLU GPX3 HERPUD1

Down-regulated or lower (29):
- KMO (kynurenine 3-monooxygenase)
- CALML5 (calmodulin like 5)
- NEAT1 (nuclear paraspeckle assembly transcript 1)
- SLC5A3 (solute carrier family 5 member 3)
- S100A9 (S100 calcium binding protein A9)
- RASA1 (RAS p21 protein activator 1)
- CMAHP (cytidine monophospho-N-acetylneuraminic acid hydroxylase, pseudogene)
- PRKAR2B (protein kinase cAMP-dependent type II regulatory subunit beta)
- IL13RA2 (interleukin 13 receptor subunit alpha 2)
- CCL18 (C-C motif chemokine ligand 18)
- LYZ (lysozyme)
- MMP12 (matrix metallopeptidase 12)
- ENC1 (ectodermal-neural cortex 1)
- RRM2 (ribonucleotide reductase regulatory subunit M2)
- DICER1 (dicer 1, ribonuclease III)
- TM4SF1 (transmembrane 4 L six family member 1)
- TMSB15A (thymosin beta 15A)
- EIF5 (eukaryotic translation initiation factor 5)
- S100A8 (S100 calcium binding protein A8)
- S100A2 (S100 calcium binding protein A2)
- TPSB2 (tryptase beta 2)
- FERMT1 (FERM domain containing kindlin 1)
- CEP15 (centrosomal protein 15)
- GSAP (gamma-secretase activating protein)
- HLF (HLF transcription factor, PAR bZIP family member)
- TSPAN8 (tetraspanin 8)
- CA2 (carbonic anhydrase 2)
- RGS4 (regulator of G protein signaling 4)
- CHI3L1 (chitinase 3 like 1)
